CPC008 HEPG2 6H-kuc104233 kuc104233n-10.0
Homo sapiens, Enrichr library LINCS L1000 Chem Pert

Set type: genes differentially expressed after treatment with a drug or compound
Resource: https://clue.io/

Up-regulated or higher (78):
PAN2, APBA1, ISG20L2, REEP5, ALDH1A3, C1orf35, GPATCH8, ATP2C1, EPB41L2, AKR1B1, SLC5A6, ATXN10, LAP3, CEP72, SMNDC1, CCR9, PGRMC1, DEGS1, ATXN2L, TCERG1, FERMT2, ABCA1, ST8SIA3, MAPRE3, ASAP2,
ADAMTS7, COPZ2, CDC40, INHBE, FMO2, CHD8, BCLAF1, CITED2, HDAC6, CLN8, SPAG7, FGF5, RGS2, ADAM11, UGCG, BLVRB, JUN, HYOU1, CENPS, KCND3, PRCP, CAPN10, HOMER2, CCDC59, HTR5A,
SH3BP5, HNRNPA3, UTP14A, HNF4G, ARIH1, CARMIL1, ACSBG1, ARL4D, LILRB3, RAC2, ETHE1, CA4, ABCA5, ATP11A, PYY, DKK3, TBC1D1, HNRNPAB, ATP2B3, C11orf71, MEST, JPT2, CACNG5, ESYT1, GTF2E2,
ADH5, GLP2R, ATP5F1D

Down-regulated or lower (39):
DPY19L2P2, MELK, IFI44L, PPP1R17, CENPC, C3, NR3C1, HFE, UBR5, EML3, CCND3, CNOT8, ASGR1, CCNC, HELZ, PRDM14, HSPH1, HROB, ATP6V0E1, ACKR2, LINC00588, AGGF1, RAD9A, RETREG2, GNPDA1,
CALD1, DRD2, FOXO4, HUS1, AKAP8, CEP164, ACAA1, TUBB6, BAD, RFC2, CAPNS1, CASP10, HDGFL3, PPP1R14B
